# EEF1G

Organism: Homo sapiens
Source: CM4AI KOLF21J CRISPRi Gene Perturbation Atlas, Harmonizome

Up-regulated genes (907):
CCNL2, PON2, KLK14, GRSF1, CTSA, LZTFL1, PPP1R9B, DHRS7, RO60, SRRM2, SH3BGR, ENTPD4, ANKRD45, CCNA2, CACNB1, NPTX1, NTNG2, NISCH, ZNF778, KPNA2, GPR135, RNF207, ACTN2, CYTH1, ADCK1,
ZNF691, TRPC3, EML5, RASSF2, SERINC5, TOLLIP, CBARP, SFXN4, ZNF266, HYAL1, ST3GAL3, SMAP2, CD74, GGA1, EHD2, RAPGEF3, CENPVL3, MED18, ABHD8, ID4, LPCAT4, FRRS1L, ALDH3B1, KCNC4, DISP1,
CHLSN, ATL1, GSTM2, RCHY1, EID2B, FOXRED2, MRPL3, SFPQ, PBDC1, PDLIM5, ZNF195, ZNF701, TTC5, DPPA2, AXIN2, AGBL1, PDE6B, SGMS2, CFAP46, FUT1, VIT, TRAK1, AGPAT4, CBX6, PLAUR,
RIPOR3, IMMP1L, RASGRF2, SACK1E, TOMM34, ARAP2, DLEU7, SMARCD2, JAK2, CERS5, TSG101, TACR3, CKB, TMLHE, HAUS5, TAC4, CAP1, RGN, PPP2R5B, SLC16A3, ZNF213, ASNSD1, HLA-C, TMED5, CCDC172,
RCOR2, TONSL, ENGASE, CHRNA7, IQSEC2, SMOX, SPAST, GRB7, GPATCH8, ENPP3, PPEF2, SHROOM1, PNPLA2, INF2, NEBL, ANKRD13B, TPD52L2, TFAP2C, EXOC8, ZNF174, EED, ANXA3, CFAP410, LEFTY1, ITPRID2,
HESX1, CLPTM1, CCDC180, ST3GAL6, MBTPS2, VAMP3, CCDC82, ZNF335, NAV2, SLC25A28, LRRC45, GHRL, SCAF4, THAP1, CLEC2D, TUBGCP6, TUSC2, ESRP1, GATD3, PPP1R12C, GULP1, SLC16A14, DENR, ZYX, KIAA2013,
LRRTM4, ZNF480, CDH20, RASIP1, KCNE3, NUDT8, GRAMD2A, TTC32, ZNF200, RASSF7, SPDYE2B, SOX8, ZSCAN31, ARFRP1, HLA-G, NPDC1, GTPBP2, CMTM8, IFT122, CNTNAP2, RPS6KL1, ST8SIA5, DPP7, ACSF3, GLRX5,
UBE2D2, TAGLN, LDB2, PDE7A, FHIT, FAM111B, PSD, PRR11, PECR, PSEN2, DDX59, CAMKK2, LYRM9, CDX4, TM7SF2, B3GAT3, PHF2, LRRC32, KMT2A, INPP5D, PLEKHO2, CASK, PAK1IP1, LRRC9, SCN1A,
ARSL, BICD1, SLC22A31, STK35, CCDC107, LEKR1, PSMG3, ETFRF1, TIMM29, OTOGL, WARS2, MRPL13, INPP4B, PRSS12, CHST15, ZC3HAV1L, FAM193B, MYEF2, UBTD1, TMEM190, PXDN, CNOT7, TMT1B, URB2, SDC4,
PNPLA7, CYP3A7, SKIC3, SLC30A7, PPTC7, GABARAPL2, PPM1G, SAP30L, YDJC, ARAF, MOB2, USPL1, SYNRG, SMAGP, MARVELD1, CR1L, ESPN, MYMX, SUN2, NTPCR, TMED7, CFAP68, TMEM35A, MED23, KCNV2,
USP38, DAD1, MMD, PRKCE, C6orf52, GRINA, CRYZL2P-SEC16B, COL16A1, ECT2, ZFYVE9, CDKL4, RBPJL, RABL2A, TBC1D26, C4orf36, TMEM209, KCTD16, ZNF114, VPS16, BORCS5, ERGIC2, ZNF549, TEDC2, EFCAB6, TBC1D2,
SFR1, H4C8, HSD17B11, WDR83, NPAS3, ZNF415, HJV, UNC45A, NSRP1, ERCC6, NINJ1, ATP6AP1, DNAL4, TPCN1, ZNF155, COMMD5, FUT4, ANKRD10, PIKFYVE, TMEM208, RPAP2, RPL4, COL10A1, SLC25A44, QPCT,
YAE1, ATP2A1, NCAPH, LRRN3, GRM7, WIF1, DCAF12L1, NKAIN4, SERF2, CTSE, RGS16, ZSCAN32, ZNF713, MSC, BIRC5, RPL39L, AP4E1, ANKS6, BMP1, AP5M1, COA1, FNDC10, FAT4, TMEM259, ETFBKMT,
LMBRD2, EPHB6, KIF3C, FGFR4, ERICH5, CENPM, TPM1, MBIP, CLK1, MANEAL, LIPT1, ARV1, FOXP4, RGS12, IRF2BPL, CLPB, RASL10B, METRNL, SLFN5, GLI2, SLC71A1, PKIG, BUB1, MGAT5B, ME1,
ADAMTS14, IGF2BP2, CENPA, PRELID3A, SMIM24, FBXO4, ACAT2, KCNJ2, AP3S2, MACC1, PCED1A, MACROD2, ARHGAP44, ZSWIM4, REDIC1, POFUT1, FERRY3, TMEM42, RASSF9, TNFRSF10D, RPL19, CCDC124, CRYZ, PAN2, PABIR1,
GTPBP3, ZNF689, TLK2, PPP1R18, TMEM115, CHODL, GLI1, SLITRK3, RPGRIP1L, CPS1, JPH1, AHNAK, MAP1LC3B2, DHX58, FKRP, ARHGEF6, XPNPEP1, PLEKHG3, SLC35D1, SLC25A48, ARC, IL12RB2, ZNF273, ZNF143, E2F8,
ZFYVE28, PI4KB, TSPAN17, SATB2, SLC45A3, ABCG4, FAAP20, ZNF487, PZP, VSIG10L, POLR1B, LAMA5, GRAMD4, TRIM11, ASB18, PANX1, RTN2, PEG10, CAND2, GAL3ST3, SPIN2A, PHLDA3, ZNF317, THAP8, CRACR2B,
RASA2, ABLIM3, LTO1, SLC9A9, FERMT1, PDK2, ZFP2, SLC10A1, NT5DC1, MOXD1, PPME1, MTMR6, FIS1, PPP1R3F, FSTL5, CDK13, RLIG1, PLA2R1, CLEC11A, SEPHS2, PPT2, ATF6B, NDUFS7, APBB2, HCK,
ZCCHC18, CDK16, VAMP4, PTPRG, NFIA, ING3, TRIM25, NECAP1, PTPMT1, IP6K2, ZNF852, APOLTP, CSNK1A1, TAC3, TBC1D2B, CARM1, LARP4B, NFKB1, IFT172, MARS2, ATAD3A, NUDT22, CASP10, GRHL2, CDK5RAP1,
FUOM, GATM, ARCN1, RBM11, HROB, KIAA1586, RASAL2, PEF1, TM9SF1, THEM6, PIK3R2, KCNQ3, AKAP6, ST3GAL2, FGF11, PLK2, TWNK, XYLT2, ALDH9A1, WNT5B, PER3, SLC8A1, DDX19A, CLDN15, RSPH3,
PCDH18, ENDOG, TMEM51, DKKL1, TAF1C, IL7, RUMY1, BET1L, CPPED1, MED24, TMEM52, FGFBP3, ZNF699, THRB, SH3BP5L, NCOA5, TGFB2, NAB1, SEC62, GTF2E1, METTL9, ZIK1, CDR2L, SEC23A, HTRA1,
CTXN1, CLVS1, JMY, ETV7, LARP6, OSGEP, PGM3, BICRA, ZNF407, ZNF449, CEP89, PIGH, GPRC5C, PGBD1, CCN2, BCKDK, TUBA4A, GPC6, BRME1, ADAMTS10, TUBG2, WNT9A, ZNF442, COL23A1, POLDIP2,
ATP2A2, ARMC5, SLC35F2, DCDC2C, GGCT, HSD17B3, TPCN2, ZNF157, TTC21B, FBLIM1, HEXIM2, MBP, COX18, PSMB9, TSFM, GATB, PHF21B, UBE2D1, SELENOV, RAD51AP2, CDCA2, AK7, ACYP1, PDCD11, RAMAC,
CAPN15, TRIM8, MEDAG, TCEANC, ARL4C, OSBPL10, SLC38A4, CLDN12, USH2A, LRRN4, MARCHF9, AQP11, ASF1A, ZNF707, SLC25A22, ABR, SRSF8, RILPL1, CTU2, SEC22C, PURG, RAB9B, GHR, SARM1, PDE4D,
NCOA2, DOCK8, FGF23, CHRNA3, LFNG, ANKMY2, ANKLE1, MMP14, CAB39, EIF2B5, ZNF616, FKTN, NACC1, AIFM1, PIGA, C6orf141, PALD1, DRC2, FAM217A, XYLB, C19orf84, GLIS2, TTF2, CPLX2, BUB1B-PAK6,
NKRF, GPR108, ALDH1A3, KRR1, RETREG2, ARL6IP5, RAB9A, BMP5, OSER1, UBP1, MT1G, CYB5R4, SYNCRIP, SCLT1, GGA2, PCDH1, TPGS2, EEF1AKMT4, CHTF18, TMUB2, GSG1L, RNF19B, TNFRSF25, KLHL12, INSYN2A,
WDR55, FCRLB, PEX10, ZMAT3, SPTBN2, PPID, MPDU1, TMUB1, UBE4A, TMEM233, LINGO1, CCP110, CYP2E1, TTLL4, SPATA1, GPHRB, TMEM132A, CLU, PIK3R3, SMC1B, CBX2, UCKL1, SHLD3, PTBP1, SLC15A1,
ACTMAP, TIGD1, TRAM2, B4GALNT4, RASSF5, ARL3, UBL4A, MTF1, PIWIL4, TDRKH, TRIM58, PAF1, TMEM134, LASP1NB, PVR, ITGA5, CMTR1, PKM, KCTD18, SHB, HPRT1, SUZ12, TMEFF1, PDZK1, HMSD,
TMEM178B, STAMBPL1, ZNF395, HBQ1, SGSM1, RAB29, FBXW5, IFI30, CPNE2, C1orf210, CNTN1, SNTB2, OPN3, ZHX3, ELK3, RTN1, CBR3, ERCC8, NDRG4, CRIP3, MTA3, TGFBRAP1, STXBP6, NXPE3, MAGEH1,
C1QTNF6, ZNF799, SDCBP2, EEF1AKMT3, CPOX, CUBN, ZNF763, RFX2, ZNF578, RSAD1, APOL2, PRRT3, SPPL2B, PLP1, DCTD, ZNF543, IL1RAP, BBS10, SMARCA2, NOXRED1, MTERF2, PAIP1, NPIPB12, GPM6B, MORN5,
TMEM145, ZNF800, SLC15A2, STX10, KDM5C, RADIL, BSN, TMEM205, BORCS8, SIPA1L1, SCML2, AHR, PRRX2, CORO2A, TUSC3, DRC3, OSBPL11, TEC, RTL10, TCN2, ZDHHC1, CPNE5, SLC12A2, USP7, ZNF426,
CR1, CCDC200, TBC1D32, SLC35A4, PLXNA2, TDRP, H6PD, CHRDL1, TNFRSF13C, RING1, PLCD4, TMT1A, MROH1, BAZ2B, MRPS33, ARHGAP45, PCNT, LOXL3, TMEM109, TFPI2, TIGD6, CHKB, UHRF2, CTSV, TPX2,
ZNF620, H2BC17, RTN3, ADAM7, KIAA0825, EOLA2, NIT1, MLIP, S1PR5, KCNE2, OAZ1, SEMA6A, RPP25L, RTL4, SMTN, FLYWCH2, MB21D2, RFESD, SPRY3, PLOD1, HAUS2, SPHK2, BCR, ZDHHC22, MORN2,
SNX13, N4BP2, ZNF629, ZNG1C, DUSP3, ZMIZ2, TMEM278, TMEM229A, GUCD1, INSYN2B, FGGY, SMAD4, ZNF554, GPR137, WDR33, PLAC8L1, MACROH2A2, ASNS, MCM6, ALDH1L2, MDH2, WWOX, PRRG4, C20orf96, DUSP7,
RAB4A, ATP5MJ, RPUSD1, FHL2, FOXB1, RCE1, FBXL15, LOC124904942, IQUB, JPT1, ZNF440, BIRC2, BBS9, LRRC8C, ENOX2, TXNDC5, ZC3H18, NAT2, PARP9, TARBP2, ZNF333, RALGPS2, GAS2, FECH, PAWR,
STARD3, NALF2, COL4A4, STBD1, EPHB1, ZNF628, CYSTM1, EIF3C, GMIP, ELAC1, ALKBH1, COPS8, MAPK1IP1L, THUMPD2, PRADC1, WASHC1, TGIF2, NAA38, FUS, C15orf61, CSKMT, PROM2, CLEC16A, MAPKAPK2, ZNF862,
EXTL3, OR2A14, BMP6, TLL1, FHDC1, COQ9, MBOAT1
